Organism: Homo sapiens
Source: Enrichr library LINCS L1000 Chem Pert Consensus Sigs
Set type: genes differentially expressed after treatment with a drug or compound
Resource: https://maayanlab.cloud/sigcom-lincs/#/Download

Up-regulated or higher (247):
ABHD11, SRPX2, USP13, SPDL1, VANGL1, MME, TMT1A, CRYAB, MPZL2, BID, CDC6, SYT1, SEMA3C, ZNF551, HOXC6, LAT2, SFRP1, TACSTD2, ZNF232, TOX3, GNA15, CXADR, KRT19, PLIN3, PSMD2,
TSR1, PDZRN3, CEP83, TIMM8B, OAT, ARHGAP32, GALNT7, BCR, RSL1D1, TASOR2, DAPK1, RRM2, RRS1, RHOD, PRPF4, DNTT, PUS7, TNFSF4, CRYM, SPINT1, NCAPD3, TIMM13, CDC37L1, APBB2, HK2,
KIF20A, DHTKD1, CX3CR1, ACD, GREM1, ESRP2, TFAP2C, MT2A, SCGB2A1, COL6A3, SVIL, TFPI2, GPI, PPL, MCM10, NID2, PLPP2, NUP85, ATP5PD, STC1, EDRF1, DDX21, ZNF200, MSANTD2, PAK1IP1,
ACSL1, SRRM1, TRIP13, ATAD2, NREP, DICER1, MYOF, SMC2, GTSE1, WFDC2, FIS1, POLR2I, PRPF8, FNBP1L, VCAN, DNMT3B, BUB1, RANBP1, HOMER1, LAMA4, POP1, PLEKHJ1, HPN, CARMIL1, IFRD2,
BNC2, AFF1, DYNC1H1, NOX4, TFF1, ADAM10, NDUFAB1, ACADVL, KYNU, CYREN, LTBP1, RPS26, RBM28, AGO2, TOP2A, GOLGA8A, ASS1, VTCN1, CLEC16A, DEPTOR, PALB2, CLTC, CTPS1, MDFIC, STEAP1,
HNRNPAB, PRKAR2B, DPP4, EMX2, GDF15, OSR2, FAP, NPTXR, PSCA, HUWE1, HERC1, INSR, PRDX2, MAGEA12, ECT2, HOOK2, STEAP3, KMT2A, GALNT14, MSRB1, CLMN, RFC3, ERCC6L, MT1E, MAST4,
NLGN4X, TLE2, OPHN1, MAGEF1, RAB25, THBS2, MAN1A2, EPB41L4B, CLEC11A, RAB40B, IMPA2, TF, GEMIN4, PALMD, DIXDC1, POSTN, CADM1, NANOG, TSPYL5, TFRC, PACSIN3, LOX, FAM86B1, NQO1, COL16A1,
FKBP11, PTGER3, FST, ZNF593, ADAMTS1, BHLHE41, GULP1, ANP32E, PPP1R1A, TMEM131L, MTHFD1, SERPINA1, UBA1, VLDLR, WASHC4, RIPK4, DMXL1, GABRP, MKI67, PLCB1, COL1A2, WNT5A, TRIM2, MCCC1, ZNF544,
BTK, KLHL21, LIN28A, MFAP3L, MYCBP2, PPP2R3A, FBN2, EHD3, ZNF93, NOP16, EFEMP1, MYH10, LRIG1, RMI1, UGP2, COBLL1, KRT7, PCLAF, C2CD5, RPP38, ATP9A, TBC1D9B, ZFAND5, SSBP2, RPL10,
FAM13A, CCP110, GTF2A2, PMM2, CHI3L1, GPNMB, S100A8, SORL1, MRTO4, WDR43, WDR7, CDK16, EPCAM, PLAAT4, ZNF146, MACF1, PHIP, KIF23, ZNF586, GPM6B, PAXBP1, MDN1

Down-regulated or lower (248):
ABCB1, ABCC3, ABCG1, ABHD2, ACAT2, ACKR1, ACOT9, ACSL5, ACTB, ACTN1, AGTR1, AKAP13, AKR1B10, ALCAM, ALDH1A2, ANXA1, ANXA6, APOD, AQP1, AQP3, ARL4A, ATP6V1D, BAG3, BCHE, BEX3,
BRD2, C1QA, C1QB, C1S, C7, CALHM2, CASP7, CCL13, CCL19, CCN2, CCND2, CD14, CD209, CD44, CD59, CD69, CD83, CD8A, CDH17, CDH2, CDKN1A, CEACAM6, CEACAM7, CETN2, CFTR,
CHMP4A, CHP1, CIB1, CLCA1, CLEC3B, CLIC5, COL2A1, CPNE1, CST1, CST3, CST4, CXCL13, CXCL14, CXCL3, CYBB, CYP51A1, CYTL1, DDIT4, DDX3Y, DHCR24, DLK1, DNAJC12, DNASE1L3, DNMBP, DSG3,
DYNLRB1, ECI2, EDN3, EDNRB, EFHD1, EIF1AY, EMP3, EPHB2, ERG28, EYA1, FABP1, FABP4, FABP5, FADS2, FDFT1, FDPS, FKBP1B, FPR3, GATA6, GGH, GNG12, GPA33, GPM6A, GPX3, GRN,
GSN, GSTA4, HBEGF, HMGCS1, ID3, IDI1, IFI27, IFI6, IFIT2, IGFBP2, IGSF6, IL10RA, IMPA1, INSIG1, KDM5D, KLF4, KLF5, KLF6, KRT14, KRT5, KRT6A, KRT6B, KRT81, LAMC2, LGALS1,
LGALS4, LILRB5, LPL, LRRC59, LRRN3, LTB, MAB21L2, MAFB, MAGED2, MAP7, MARCKS, MCOLN1, METRN, MFHAS1, MICB, MKNK1, MLF1, MS4A12, MSMO1, MSX1, MUC2, MXRA7, MYH11, NEU1, NFAT5,
NFATC3, NFKBIB, NGRN, NME7, NNMT, NPC2, NT5E, NTRK2, NUPR1, NUTF2, OASL, OPN3, OXA1L, PCDH9, PCK1, PDE4D, PDLIM1, PHLDA1, PID1, PIGR, PLA2G4C, PLAT, PLD3, PLVAP, PNMA1,
PNMA2, PRKCA, PRKCQ, PRKD3, PRPH, PRR5L, PRSS3, PTGDS, PTGS2, PTPRN2, PXMP2, QPCT, RAMP1, RBM34, RHOBTB3, RNASE1, RNASE6, RUBCNL, S100A10, SATB2, SCD, SDC2, SDC3, SDCBP, SEC11A,
SELENOP, SERPINA5, SERPING1, SFN, SH3BGRL, SHLD2, SIGLEC1, SLC20A1, SLC26A3, SLC39A14, SLC75A1, SLCO2B1, SORBS3, SOX9, SPATS2L, SPINK4, SPRED2, SPRY1, SQLE, STAB1, STK10, STK17A, SV2C, SYNM, TAGLN,
TAPBP, TFF3, TGFBI, THBD, TIMP1, TIMP3, TLR4, TMEM176A, TMEM41B, TNFRSF10B, TNNT1, TOM1L1, TPBG, TPP1, TSC22D3, TSPAN7, TXNIP, UFM1, UGCG, VAT1, VCAM1, ZG16, ZNF589

Gene set: OBAA
